Organism: Homo sapiens
Source: Harmonizome dataset CM4AI KOLF21J CRISPRi Gene Perturbation Atlas
Set type: gene perturbation
Association: gene-gene perturbation associations by differential expression of gene A following perturbation of gene B
Measurement: gene expression by RNA-seq

Increased expression (205):
OR56B4, LRRC10B, MS4A14, GMFG, ABCG5, OR52E8, NEU4, ADH1A, APOA2, PAX6, PDE7B, FOXR1, GJA10, MYBPC3, NCF1, HES3, ADGRG4, PDIA2, SLC28A3, OCM2, ACVRL1, APOL6, APOL3, CHAT, LHB,
TGM6, IL37, IRX5, ISLR2, TMEM52B, CD180, FGF7, PRR22, LOC105378220, MPP4, MPL, LBX2, TRIM42, CD163, MUC2, EPS8L3, GATA6, KHDC1L, RDH8, IQCF2, PROX2, SLC2A2, SPRR2F, STX11, HTRA4,
LTB4R2, AVPR1B, IRAG2, GMCL2, PLAAT4, MINAR2, CGB3, DEFB131B, ROPN1, TMEM119, S100G, SDR9C7, FGF21, CD6, FAM90A11, CCDC116, GPR75, CFHR3, SLC22A14, PRB1, OR2A2, NKX2-2, CLDN2, HPR, OR51B5,
LRIT3, APOBEC4, SLC9A3, SPMIP7, UPK1A, TEKT1, MS4A1, VWA7, COX7B2, SHISA8, C2CD4A, CASQ2, C16orf78, PKDREJ, CALHM3, EMX2, CPA4, ADAMDEC1, CLRN2, FATE1, SYNE3, CEBPE, PROK1, SAMD7, GCNT3,
GOLGA8K, TTC24, LRRN4, PPP1R27, LMX1A, KRT34, IL27, SERPINB3, TPSAB1, HIGD2B, OR5B2, CTSF, B4GALNT2, CRYBA1, SMIM23, ANTXRL, EDN3, KCNA6, TCEA3, SUN3, PDCD1, PRF1, CYBB, PLA2G4D, KCNK4,
ZKSCAN1, SUN5, RFPL1, CROCC2, AMER2, AKR1B10, APOH, CNN3, MRAP2, DOK7, PPARG, TBX15, ARRB1, STARD3NL, SHKBP1, ZMPSTE24, LONP2, LSM12, PKD1L1, TEX14, IDUA, GAB3, BLOC1S5, MTPAP, PLD3,
SLFNL1, SETD1A, EPG5, KCNQ1, EXOSC4, HPS3, PPP2CB, C11orf71, GABRD, TCEAL7, PXDC1, AGAP6, RIPPLY2, HLF, RBM24, SLC26A4, CALR3, TMEM255A, PROKR1, SORCS3, LCP2, LAMTOR3, FCRLB, FAM81A, ZFP2,
WAPL, GNAI3, PPP1R3C, AWAT1, INTS1, ASGR1, MYO10, MED24, CD163L1, RNF222, PRMT3, FIS1, RADX, ARHGEF11, ORMDL2, FNDC5, ADAM7, POLA1, FBP2, LATS1, CTNS, NACC1, PDE5A, LPCAT1, CBY1,
ZNF354A, NUDT7, NNT, DENND2A, TIGD6

Decreased expression (96):
GAGE10, PEBP4, TRIM23, TPPP, DHRS1, ATP6V0A4, JPH2, SLC24A5, UBE2D2, TEKT2, CLEC19A, PCDHB13, CLDN20, FAM167A, LHX1, RHOXF2, ZNF648, OLIG2, EDAR, C3orf80, TLDC2, SPAG8, NTRK1, H3-7, TAS2R19,
ATOH1, PDE6A, PTGFR, TNNI1, SPINK13, CSPG4, GOLGA6C, LCNL1, LAIR1, C20orf144, DRD3, EBF2, DNAJB13, DUSP18, COPS3, PSMB6, RTCB, WIF1, PARP3, PDZD4, E4F1, DOCK3, TMEM200C, NEURL1B, TBC1D12,
SIAH3, PELO, C1orf146, LDLRAD2, GMEB1, PRMT7, TRIT1, ANKRD12, TSLIG3C, SP140, MEIKIN, ENKD1, MOV10, TOP2B, TMED5, AK5, NEMF, ZNF300, ORMDL1, SGPP2, PTGFRN, CCS, CDS1, TEX22, ZNF83,
WDR45, MYL7, UACA, C6orf89, MZB1, ZNF365, CLEC4C, ZNF804B, DUSP9, TNS1, LZTFL1, LDLRAD4, GABRA3, THRA, ITPRID2, GRAMD1A, KIF13A, RFT1, PHLDB2, PRR12, PSD

Gene list: POGLUT3
protein O-glucosyltransferase 3 (NCBI Entrez Gene Database, 143888)
